Organism: Homo sapiens
Source: Harmonizome dataset CMAP Signatures of Differentially Expressed Genes for Small Molecules
Set type: small molecule perturbation
Association: gene-small molecule associations by differential expression of gene following small molecule perturbation
Measurement: gene expression by microarray

Increased expression (98):
- CD300C (CD300c molecule)
- MTHFD2L (methylenetetrahydrofolate dehydrogenase (NADP+ dependent) 2 like)
- SRCAP (Snf2 related CREBBP activator protein)
- HCAR3 (hydroxycarboxylic acid receptor 3)
- GABRD (gamma-aminobutyric acid type A receptor subunit delta)
- APOC1 (apolipoprotein C1)
- TNFRSF10C (TNF receptor superfamily member 10c)
- RSL1D1 (ribosomal L1 domain containing 1)
- RAD52 (RAD52 DNA repair protein)
- EMP3 (epithelial membrane protein 3 (MAM blood group))
- PGGHG (protein-glucosylgalactosylhydroxylysine glucosidase)
- MMP13 (matrix metallopeptidase 13)
- LMTK2 (lemur tail kinase 2)
- FBXL8 (F-box and leucine rich repeat protein 8)
- C11orf16 (chromosome 11 open reading frame 16)
- CYP26A1 (cytochrome P450 family 26 subfamily A member 1)
- CYP17A1 (cytochrome P450 family 17 subfamily A member 1)
- CDKN1A (cyclin dependent kinase inhibitor 1A)
- CNPY4 (canopy FGF signaling regulator 4)
- HIVEP3 (HIVEP zinc finger 3)
- SETD1A (SET domain containing 1A, histone lysine methyltransferase)
- AEN (apoptosis enhancing nuclease)
- ZNF862 (zinc finger protein 862)
- LINC00216 (long independently transcribed non-coding RNA 216)
- N4BP3 (NEDD4 binding protein 3)
- FAS (Fas cell surface death receptor)
- SHFL (shiftless antiviral inhibitor of ribosomal frameshifting)
- RALGPS1 (Ral GEF with PH domain and SH3 binding motif 1)
- DUSP6 (dual specificity phosphatase 6)
- TRIB2 (tribbles pseudokinase 2)
- RABEP2 (rabaptin, RAB GTPase binding effector protein 2)
- FLOT1 (flotillin 1)
- SGSH (N-sulfoglucosamine sulfohydrolase)
- CSTF3 (cleavage stimulation factor subunit 3)
- MAGOH2P (mago homolog 2, pseudogene)
- FAM30A (family with sequence similarity 30 member A)
- N4BP2L2 (NEDD4 binding protein 2 like 2)
- MAPK7 (mitogen-activated protein kinase 7)
- SMIM7 (small integral membrane protein 7)
- H3C2 (H3 clustered histone 2)
- RPL31 (ribosomal protein L31)
- GNL3L (G protein nucleolar 3 like)
- LOC157562
- JAM3 (junctional adhesion molecule 3)
- ESR1 (estrogen receptor 1)
- SESN1 (sestrin 1)
- SIPA1L1 (signal induced proliferation associated 1 like 1)
- CLEC2D (C-type lectin domain family 2 member D)
- CFAP410 (cilia and flagella associated protein 410)
- ERP44 (endoplasmic reticulum protein 44)
- KRT15 (keratin 15)
- RBPMS (RNA binding protein, mRNA processing factor)
- CHRNA2 (cholinergic receptor nicotinic alpha 2 subunit)
- NPC1 (NPC intracellular cholesterol transporter 1)
- CES3 (carboxylesterase 3)
- TMT1A (thiol methyltransferase 1A)
- UCN (urocortin)
- PLK3 (polo like kinase 3)
- ITGA2B (integrin subunit alpha 2b)
- TM4SF1 (transmembrane 4 L six family member 1)
- CYP1A1 (cytochrome P450 family 1 subfamily A member 1)
- TOP3A (DNA topoisomerase III alpha)
- DUSP10 (dual specificity phosphatase 10)
- PIDD1 (p53-induced death domain protein 1)
- NEDD9 (neural precursor cell expressed, developmentally down-regulated 9)
- H2BC17 (H2B clustered histone 17)
- FOSL1 (FOS like 1, AP-1 transcription factor subunit)
- MERTK (MER proto-oncogene, tyrosine kinase)
- ACTA2 (actin alpha 2, smooth muscle)
- GPR87 (G protein-coupled receptor 87)
- FBXL15 (F-box and leucine rich repeat protein 15)
- MGAM (maltase-glucoamylase)
- CDKL3 (cyclin dependent kinase like 3)
- NUMA1 (nuclear mitotic apparatus protein 1)
- S100A9 (S100 calcium binding protein A9)
- BLTP3B (bridge-like lipid transfer protein family member 3B)
- VAMP1 (vesicle associated membrane protein 1)
- CA4 (carbonic anhydrase 4)
- GGT1 (gamma-glutamyltransferase 1)
- CYP1B1 (cytochrome P450 family 1 subfamily B member 1)
- SLC6A6 (solute carrier family 6 member 6)
- H6PD (hexose-6-phosphate dehydrogenase/glucose 1-dehydrogenase)
- CA9 (carbonic anhydrase 9)
- MIOS (meiosis regulator for oocyte development)
- DPP4 (dipeptidyl peptidase 4)
- NR4A2 (nuclear receptor subfamily 4 group A member 2)
- FUT6 (fucosyltransferase 6)
- SLC9A7 (solute carrier family 9 member A7)
- FCGR3B (Fc gamma receptor IIIb)
- SYNC (syncoilin, intermediate filament protein)
- DIS3 (DIS3 exosome endoribonuclease and 3'-5' exoribonuclease)
- CLK1 (CDC like kinase 1)
- CLK4 (CDC like kinase 4)
- NUDT18 (nudix hydrolase 18)
- ADAM8 (ADAM metallopeptidase domain 8)
- ZNF652 (zinc finger protein 652)
- AREG (amphiregulin)
- ELP6 (elongator acetyltransferase complex subunit 6)

Decreased expression (99):
- ALS2CL (ALS2 C-terminal like)
- ARMCX5 (armadillo repeat containing X-linked 5)
- ASAP1-IT1 (ASAP1 intronic transcript 1)
- ASIC3 (acid sensing ion channel subunit 3)
- ATAD5 (ATPase family AAA domain containing 5)
- BCL11B (BCL11 transcription factor B)
- BCL9 (BCL9 transcription coactivator)
- BRAF (B-Raf proto-oncogene, serine/threonine kinase)
- CCNO (cyclin O)
- CDC42EP2 (CDC42 effector protein 2)
- CEBPA (CCAAT enhancer binding protein alpha)
- CHML (CHM like Rab escort protein)
- CIC (capicua transcriptional repressor)
- CLCF1 (cardiotrophin like cytokine factor 1)
- CLDN9 (claudin 9)
- CLN6 (CLN6 transmembrane ER protein)
- CORT (cortistatin)
- DDIT3 (DNA damage inducible transcript 3)
- DLEU2 (deleted in lymphocytic leukemia 2)
- DVL1 (dishevelled segment polarity protein 1)
- EAF2 (ELL associated factor 2)
- EHD3 (EH domain containing 3)
- ETV6 (ETS variant transcription factor 6)
- EXTL2 (exostosin like glycosyltransferase 2)
- FAM110B (family with sequence similarity 110 member B)
- FAM169A (family with sequence similarity 169 member A)
- FKBP5 (FKBP prolyl isomerase 5)
- FOXK2 (forkhead box K2)
- FZD2 (frizzled class receptor 2)
- GAREM1 (GRB2 associated regulator of MAPK1 subtype 1)
- GK3 (glycerol kinase 3)
- GLS2 (glutaminase 2)
- GNG7 (G protein subunit gamma 7)
- GPRIN2 (G protein regulated inducer of neurite outgrowth 2)
- H4C6 (H4 clustered histone 6)
- HDAC11 (histone deacetylase 11)
- HEY2 (hes related family bHLH transcription factor with YRPW motif 2)
- HSPA2 (heat shock protein family A (Hsp70) member 2)
- ITGA5 (integrin subunit alpha 5)
- KANSL1L (KAT8 regulatory NSL complex subunit 1 like)
- KIAA0513 (KIAA0513)
- KIF13A (kinesin family member 13A)
- LIN7B (lin-7 cell polarity scaffold B)
- LYL1 (LYL1 basic helix-loop-helix family member)
- LZTS3 (leucine zipper tumor suppressor family member 3)
- MAP3K6 (mitogen-activated protein kinase kinase kinase 6)
- MAP7D1 (MAP7 domain containing 1)
- MC1R (melanocortin 1 receptor)
- MCOLN3 (mucolipin TRP cation channel 3)
- MICAL1 (microtubule associated monooxygenase, calponin and LIM domain containing 1)
- MSX1 (msh homeobox 1)
- MTCP1 (mature T cell proliferation 1)
- MYL5 (myosin light chain 5)
- NLRX1 (NLR family member X1)
- NOL12 (nucleolar protein 12)
- OLFML3 (olfactomedin like 3)
- OSGIN1 (oxidative stress induced growth inhibitor 1)
- PAQR3 (progestin and adipoQ receptor family member 3)
- PDP1 (pyruvate dehydrogenase phosphatase catalytic subunit 1)
- PHF14 (PHD finger protein 14)
- PIM2 (Pim-2 proto-oncogene, serine/threonine kinase)
- PLCG2 (phospholipase C gamma 2)
- PLEKHA2 (pleckstrin homology domain containing A2)
- PLEKHA6 (pleckstrin homology domain containing A6)
- PRRG4 (proline rich and Gla domain 4)
- PRSS16 (serine protease 16)
- PTPRU (protein tyrosine phosphatase receptor type U)
- RAB3A (RAB3A, member RAS oncogene family)
- RAB8B (RAB8B, member RAS oncogene family)
- RBM4B (RNA binding motif protein 4B)
- RCOR3 (REST corepressor 3)
- RETREG1 (reticulophagy regulator 1)
- SAYSD1 (SAYSVFN motif domain containing 1)
- SGK1 (serum/glucocorticoid regulated kinase 1)
- SLC46A3 (solute carrier family 46 member 3)
- SLC8B1 (solute carrier family 8 member B1)
- SMPD2 (sphingomyelin phosphodiesterase 2)
- SOX12 (SRY-box transcription factor 12)
- SP140L (SP140 like nuclear body protein)
- SPC25 (SPC25 component of NDC80 kinetochore complex)
- SSBP3 (single stranded DNA binding protein 3)
- STX17 (syntaxin 17)
- TASP1 (taspase 1)
- TCTA (T cell leukemia translocation altered)
- TCTN2 (tectonic family member 2)
- TNRC6B (trinucleotide repeat containing adaptor 6B)
- TP53BP1 (tumor protein p53 binding protein 1)
- TUBA3C (tubulin alpha 3c)
- VASH1 (vasohibin 1)
- VASH2 (vasohibin 2)
- XK (X-linked Kx blood group antigen, Kell and VPS13A binding protein)
- YY2 (YY2 transcription factor)
- ZDHHC11 (zDHHC palmitoyltransferase 11)
- ZMYM3 (zinc finger MYM-type containing 3)
- ZNF165 (zinc finger protein 165)
- ZNF204P (zinc finger protein 204, pseudogene)
- ZNF37BP (zinc finger protein 37B, pseudogene)
- ZNF532 (zinc finger protein 532)
- ZNF639 (zinc finger protein 639)

Gene list: harmol-2900
